Organism: Mus musculus
Source: Enrichr library HDSigDB Mouse 2021
Set type: gene signatures collected for Huntington's disease research
Resource: https://www.hdinhd.org/

Genes (587):
Chmp1b Sec22b Psd Tpm2 Baz1b Wasf1 Adam22 Ndufs1 Rpl11 Snd1 Gnao1 Dclk1 Lamc1 Add1 Cyfip2 Jph4 Septin14 Camsap3 Tubb1 Kif1c Kif3a Pdap1 Ccdc88a Mark1 Prrc2a
Srsf2 Trio Kif1a Arhgap1 Sbf1 Lama2 Tubal3 Eno1b Slc25a1 Aimp1 Pura Cap1 Kif3b Aldob Prrc2b Syn1 Pfn2 Eif5b Hk1 Dnm3 Ddx21 Smarca2 Gpm6b Septin1 Arhgef2
Ncam1 Itsn1 Magi3 Dlg2 Dpysl3 Lama5 Mycbp2 Agrn Rpl8 Phgdh Gabbr2 Shank1 Rps27a Hnrnpa3 Purb Plec Mtcl1 Nav1 Cracdl Gapdhs Marcks Farsb Arhgap21 Ran Atxn2l
Eif4g3 Phyhipl Kcnd2 Dlgap2 Capzb Krt8 Tuba4a Stx1b Tuba1c Sugp2 Pcdh9 Arf3 Rab14 Tubb2a Phb2 Hadha Eef1g Son Nid1 Epb41l3 Pcdh1 Syngr3 Uqcrc2 Plch2 Rpl17
Tufm Atp6v1c2 Otud7a Hsp90aa1 Csnk1e Hnrnpll Chmp2b Alb Slc25a3 Aff4 Rpl3 Hepacam Tiam1 Ahi1 Scamp5 Ipcef1 Lama1 Npm1 Got2 Pygm Des Baiap2 Actg2 Erc2 Stxbp2
Ppfia2 Srgap2 Pabpc5 Map7d2 Mta1 Rps13 Mpp2 Dhx30 Hsd17b12 Wdr37 H2az1 Rps8 Sf3b2 Gcn1 Rpl10a Mast1 Sfpq Atp1a1 Traf3 Cntn1 Stxbp5 Dlg3 Ahdc1 Tln2 Pgam1
Fam120c Fsd1 Dlg1 Wdr7 Synpo Map4 Smpd3 Srgap3 Dmxl2 Rpl3l Slc25a12 Rims2 Arf1 Madd Crmp1 Sptb Inpp5f Macroh2a1 Ap2s1 Capn5 Slc25a25 Nemf Ap1b1 Khdrbs2 Parp1
Cdc42bpa Prpf8 Sorbs1 Rap1gap2 Eloa Slc4a4 Myo18a Rpl7a Gabra1 Sptbn2 Grin2a Lonp1 Acta1 Arglu1 Glul Hsp90ab1 Apc Pabpc1 Mastl Ckap5 Cend1 Plcb1 Nid2 Ina Sod1
Pacsin1 Phldb1 Mars1 Adnp Mctp1 Dnajc2 Cep170 Cdc42bpb Myof Rps2 Cct2 Ranbp3 Slc25a4 Bclaf1 Hectd4 Inpp5j Akap9 Reep2 Tnik Cc2d1a Gdap1 Hnrnpu Begain Atrx Ston2
Rapgef2 Arhgap23 Cycs Ppp1r9b Aimp2 Thy1 Vps13c Coro2b Atp6v1c1 Trip12 H2az2 Dst Mbp Septin4 Tanc2 Nipbl Top2a Pabpc1l Mtdh Srrt Suclg1 Pfkm Ppia Grin1 Pgam2
Atp4a Syn2 Idh3b Flot1 Gpr158 Elfn2 Phf3 Tpi1 Plch1 Dnm1l Prkce U2af1l4 Pkp4 Speg Cep170b Ldha Camsap1 Cherp Gnb3 Sec63 Smarcc2 Mtor Eif5a Jph2 Ppp2r1a
Tubb4b Exoc1 U2af1 Dock9 Tubb4a Rpl13 Letm1 Fnbp1 Atp1b1 Uqcrfs1 Utp14a Ldhc Ncor1 Atp5pb Lamb2 Ctnnb1 Tra2a Tpm1 Kif17 Hadhb Kif1b Pcbp1 Rpl5 Csl Ubxn6
Atp2b2 Hspd1 Iqsec1 Dip2c Dip2b Cacnb3 Ctnnd2 Nsf Ndufa10 Top2b Mog Ap2b1 Mapre3 Hnrnpl Thrap3 Cit Basp1 Sirt2 Cenpv Cpsf7 Tjp3 Gtpbp4 Zc2hc1a Tlr8 Cdkl5
Hnrnpa2b1 Gprin3 Dpysl5 Agap2 Ubtf Lamb1 Sptbn4 Septin7 Ncam2 Pds5b Pgk1 Afdn Eef1a1 Clint1 Mtch1 Rap1a Actb Aldoc Top1 Add3 Apbb1ip Rcan1 Syp Nhsl2 Eif4g1
Gatad2b Plppr4 Kras Wbp11 Ndrg2 Srp72 Fga Atp1a3 Tmpo Arhgap25 Sccpdh Rab10 Ywhab Hspa9 Pi4ka Kifc3 Rps18 Osbpl6 Hspa8 Lrrc7 Ncor2 Jph3 Eif2s2 Jcad Acta2
Ahcyl1 Rbm14 Col6a2 Gpd1 Itsn2 Akap5 Wnk1 Dpysl2 Adcy9 Slc25a22 Khdrbs1 Ank3 Tjp1 Ktn1 Ddx39b Rac1 Gnl1 Zranb2 Vdac2 Lmna Top1mt Immt Phip Taok1 Ctnna2
Osbp Chmp6 Rps7 Sec62 Rps14 Ppp2r1b Igsf8 Ezr Zmynd8 Eef2 Rpl36 H2ac15 Uba1 Arhgap33 Macf1 Ddx39a Actg1 Pnn Plin5 Slc4a3 Nfasc Actc1 Pdha2 Ywhae Ddx3x
Atp1a2 Mark2 Gnai2 Msn Ubb Cyfip1 Rpl32 Mthfd1 Clip2 Fmn2 Flii Gnb1 Eif2s1 Mdh2 Nono Ccsap Raly Hk2 Rcc2 Uba52 Gnat2 Eno3 Larp1 Ndufa7 Gapdhrt2
Brsk1 Atp6v1b2 H2ac12 Pdha1 Sv2a Septin11 Rps5 Hnrnpk Zcchc17 Rtn1 Diras2 Syt7 Cacng8 Kcmf1 Acsl6 Rrbp1 Eif5a2 Acat1 Auh Ap2a2 Pbrm1 Arhgap5 Aldoa Pgbd5 Homer1
Tsga10 Cct8 Rpl26 Eif3d Ndufs7 Glud1 Cbx5 Anxa7 Ank1 Ddx46 Cltc Srcin1 Camk2g Gnas Rtf1 Apool Ccdc6 Add2 Rps19 Myh11 Camk2d Slc25a27 Ppfia3 Naca Ppme1
Smarca5 Syne1 Armcx2 Larp4b Hmgb1 Rpl35a Brsk2 Hspa12a Kif5b Gpd2 Nckap1 Csnk1d Cct4 Ajm1 Taok2 Bcas1 Pitpnm1 Taok3 Dync1h1 Ola1 Arhgap39 Aco2 Ildr2 Lrrc59 Wasf3
Map1s Rapgef3 Ywhaz Rapgef4 Fn1 Snap25 Rbm28 Tpm3 Map6 Etfa Btbd8 Eif4a1 Ywhag Snrnp200 Nacad Rabl6 Ubc Gls Gnb2 Mta2 Atp6v0a1 Eml6 Opa1 Shank3 Rab1a
Mecp2 Srp19 Dab2ip Ldhb Tuba1b Trim2 Raph1 Rbm25 Dip2a Rpl23a Gprin1 Gfap Shank2 Rpl15 Pgk2 Pklr Tjp2 Sucla2 Sdha Stxbp1 Pip5k1c Kcnq2 Npepps Vim Rab35
Hnrnpc Fam120a Rps3 Cdc40 Kcnq4 Jph1 Hip1r Dek Numa1 Caskin1 Sub1 Tubb3

Gene list: Insoluble Proteins Enriched In Brain Of 12 Wk R6/2 Mice Vs WT PMID29166617
Study: PMID:29166617
